CYBC1
Homo sapiens, CM4AI KOLF21J CRISPRi Gene Perturbation Atlas, Harmonizome

Up-regulated genes (239):
ABCC9, ACRBP, ADAM20, ADAM33, ADGRG7, ADRA1B, ADRA2C, ADRB2, AHDC1, ALG10B, ALOX5AP, AMPD1, AOC1, APOBEC4, ARHGAP36, ARL14EPL, ARL5C, ASAH2, ASIC3, ATCAY, ATOH1, AVP, BBS1, BCAP31, BHLHA15,
BMP5, BMP8A, BTNL2, C11orf86, C16orf78, C1orf146, C1QTNF9, CALCA, CALCOCO2, CALHM1, CATIP, CCDC170, CCDC85C, CD248, CD79A, CEACAM8, CELA3B, CHRFAM7A, CHRNA6, CHRND, CHTF8, CLDN14, CLDN34, CLEC4G, CLEC6A,
CNNM1, CNTN5, COA7, CORO1C, CPLX1, CSMD3, CSPG4, CTSS, CTXND2, CXCL16, CYP4B1, CYS1, DCAF12L2, DCTN1, DKK1, DLEC1, DLK2, DLX4, DYNC1H1, ENGASE, EOMES, ERCC2, FAM24B, FAM3D, FAM90A26,
FARP1, FBXW8, FER1L6, FGF10, FLT3LG, FNDC7, FOXD1, GAD1, GAGE10, GALR2, GHRH, GJD3, GLYATL1B, GNRHR, GPR149, GPR37L1, GPR75, GRM6, H2BC1, H2BW2, H3-7, HAL, HEATR9, HP, HTR3B,
IFI27, IFIT1B, IL5RA, IRF8, ITFG2, ITGA8, ITGB2, ITPKA, KCNA2, KCNE4, KCNJ10, KCNN4, KHDC1L, KLK15, KRT86, LAPTM5, LCN10, LCNL1, LGALS4, LMOD3, LOC124903233, LRG1, LRRIQ4, LTB4R, LTB4R2,
LTBP2, MAGEB17, MANBA, MEIKIN, MMAB, MUC22, MYOCOS, MYOG, NAP1L2, NAPSA, NCDN, NCKAP5, NEK9, NFRKB, NOTUM, NOX3, NTNG2, NUDT16, NUPR1, OCM2, OOSP3, OR1A1, OR2L5, OR8D4, OVCH1,
OVCH2, P2RY2, PAM, PCP4L1, PDCD6IP, PGA5, PHOSPHO1, PIRT, PIWIL3, PKDREJ, PLCH2, PPIL4, PRSS22, PRSS36, PSKH2, PSRC1, PTGDR, PTGDR2, PTH2, PTPN18, RABEP1, RAMP3, RANBP3L, RBBP8NL, RBMXL3,
REPS2, RGPD3, RGR, RHEX, RHOG, RNASE11, RNF39, RRAD, RTL5, RTRAF, SAXO5, SCAMP5, SDS, SEM1, SEMA3B, SEPTIN12, SESN3, SFTPB, SHISA3, SIX1, SLC25A41, SLC26A3, SLC26A4, SLC28A2, SMPDL3A,
SOWAHA, SPMIP9, SSTR5, SUPT6H, SYCP2, SYCP3, TBC1D10B, TCEA3, TDO2, TDRD10, TM4SF19, TMEM11, TMEM132E, TMEM236, TMEM71, TMPRSS4, TNFRSF11A, TNFRSF13B, TNFRSF18, TNFRSF19, TPGS2, TTLL2, TUBA3D, UBAP1L, UBE2L5,
UBOX5, ULBP1, UNC79, VTCN1, WASHC3, WFDC1, ZC2HC1B, ZFAND1, ZNF175, ZNF596, ZNF680, ZNF892, ZNF98, ZSCAN5B
